Gene list: GSE113764 White-vs-Brown Hs AdiposeTissue
Species: Homo sapiens
Database: Enrichr library Diabetes Perturbations GEO 2022
Study: GSE113764
Set type: genes differentially expressed in disease samples or models against controls
Resource: https://appyters.maayanlab.cloud/#/Gene_Expression_T2D_Signatures

Down-regulated or lower (155):
AADACL3, ABCC11, ABCG8, AHSP, AKR1C4, ASPG, ASTL, BRINP2, C2CD4B, CCL22, CFTR, CHI3L1, CHIT1, CHRFAM7A, CHRM2, CILP2, CKMT1A, CKMT1B, CLEC12A, CLEC4E, CLEC4M, CPN2, CYP1A1, CYP1A2, CYP2C18,
CYSLTR2, DAB1, DCD, DCHS2, DLX5, DPP10, DPYS, DRD1, DSC3, DSG4, DUOXA1, DUOXA2, EHF, EIF4EBP3, FABP4, FABP9, FGF8, FOXE1, FRG2B, FRMPD2, FXYD6-FXYD2, G6PC2, GAL, GGTLC3, GJA9,
GNAT3, GOLGA8M, GOLGA8S, GPR15, GPR42, HCAR1, HGD, HHIPL2, HMGCS2, HOXA10, HOXA5, HOXA7, JCHAIN, KCNA10, KCNK3, KCNQ3, KDM5D, KLB, KRT27, KRT5, LMO3, LRRIQ3, LRRN4, MAL2, MC1R,
MOGAT2, MRAP, MROH2A, MT1A, MYBPC3, NPIPA2, NPY4R, NRIP3, NRTN, OGDHL, OR10A4, OR2A12, OR2A14, OR2A25, OR2A42, OR2A5, OR3A1, OR4F16, OR4F29, PCK1, PDIA2, PF4V1, PGA3, PGA4, PLIN4,
PPIAL4D, PSG3, PSG4, PSG9, PSMA8, QRFPR, RASSF6, RHBDL1, RHOXF2, RIMBP3B, RPS4Y1, RXFP2, SAA1, SAA2, SAA2-SAA4, SACK1D, SCEL, SCGN, SFN, SGK2, SLC15A5, SLC22A12, SLC27A2, SLC30A10, SLC39A12,
SLC7A10, SOX1, SPINT1, SSMEM1, ST6GAL2, SUPT20HL2, TBATA, TBC1D3D, TBX4, TBX5, TEX15, TEX26, TIFAB, TMC5, TMEM191B, TNN, TREM2, TREML1, TRPM1, UCP1, UGT1A6, UGT1A8, USP17L11, VCX3B, VMO1,
WT1, XAGE3, ZCCHC12, ZFY, ZNF804A
